Organism: Homo sapiens
Source: Enrichr library LINCS L1000 Chem Pert Consensus Sigs
Set type: genes differentially expressed after treatment with a drug or compound
Resource: https://maayanlab.cloud/sigcom-lincs/#/Download

Up-regulated or higher (246):
NREP SFRP4 CERS6 OXCT1 HLA-DQA1 SEC14L1 MT2A HSD17B11 DLX2 PEG10 CCN1 SORBS1 WASF3 PCOLCE SOX11 RHCG KRT23 DCXR HTRA1 GAS6 COL6A1 FTO FILIP1L AZGP1 VTCN1
RFTN1 NAXD AGO3 LIMA1 GAS1 PILRB SMYD2 SH3YL1 CASP2 RET SLC9D1 MT1E MT1HL1 TENT5A ACTG2 QDPR DEFB1 BSPRY MCCC1 IRX5 COL6A2 NRN1 SCML1 SERHL2 PIP
FMO2 IRS2 SCGB1A1 BEX3 ARGLU1 FJX1 GRIA2 SERPINE2 MT1H HOXB2 HACD3 MATN2 TCFL5 CNN3 EMILIN1 P3H2 CEPT1 MOK ANKRD10 EPCAM ENPP2 HOMER3 PVALB TBXA2R ZNF395
SLC12A2 EIF5A ADD3 SGCE LZTS3 PIK3CA LAMP1 CLDN8 NETO2 ENG BAMBI TBC1D9B RNF167 TARP SGK1 SLC15A2 PDGFRA RCAN1 JCHAIN LAPTM4B SPRY2 RGS20 TMEM255A TSPAN4 MEIS1
PDZD2 FOXC1 RRS1 HSPA8 ADRB2 TAGLN LHFPL6 ZEB1 CSRP2 RPIA CCN2 POU2AF1 MYCL ATP6V1D PIEZO1 ADGRA3 GABARAPL2 DCN TNS1 NPEPL1 PRPF4 HLX IFITM2 PRSS21 TBC1D4
TJP2 TUBB6 EYA2 STK10 MYO1B TGFBR2 GATM RFNG ARHGAP6 ESRP1 SCGB2A1 ANXA6 DLK1 ZMIZ1 TMT1A SORL1 MXRA7 ALDH7A1 EPS8 SRPX SPARC EXTL2 TSC22D3 TARBP1 OAT
PLS3 ROCK2 PBK CD79A PDZRN3 HSD17B6 ACSF2 SDC3 SPTBN1 SULT1A1 DPYSL3 CHP1 CXCL12 ID4 TRMT13 MEIS2 SLC25A14 LAMA3 MBNL2 RGL2 FERMT2 CSNK2A2 TARDBP SAMD4A LGALS3
LAMA2 SNAI2 TXNL4B SFRP1 POGLUT2 HSDL2 LIG1 CLK4 HNRNPL RPS4Y1 GPM6A PCCA TCEAL9 MYLK MT1G PSRC1 COL9A3 MAOB DMD AMFR MS4A1 FGF1 HSPA2 NUTF2 CAMTA1
CEBPD OLFM4 SLC5A6 PON2 ACTA2 TCL1A ARHGAP29 RBP1 ALDH5A1 PCSK6 HACD1 CLEC11A HOXC6 MAGEA4 MYBL1 PDLIM2 FGFR3 PRP4K GSDMB NUSAP1 GGH LAMC1 CASP10 FAM171A1 IGFBP2
CRAT SIRT3 IFI6 FNBP1L WLS CYP4B1 LIMS2 PAN2 MARCKSL1 GAS2 TYRO3 TUBB2B SYNM IKZF1 CRELD2 PRAME PKP2 CEMIP2 FBLN5 XYLT1 KAZN

Down-regulated or lower (246):
ABCA1, ABCC3, ABHD6, ADGRG2, ADM, AHNAK2, AHR, AKR1B10, AKR1C1, AKR1C2, AKR1C3, ALDH1A1, ALDH2, AMIGO2, ANXA1, ANXA5, ASS1, AZI2, BASP1, BSG, BST2, C5AR1, CA12, CA3, CADM1,
CCDC85B, CCDC90B, CCL4, CD14, CD163, CD1E, CD36, CD69, CD74, CDC25B, CDCP1, CDKN1A, CDO1, CELF2, CEP57, CLEC2B, CLEC5A, CLU, COL11A1, COL5A2, COMP, COQ8A, COX6B1, CSTB, CTSE,
CXADR, CYP26B1, CYP3A5, CYREN, DAPK1, DCPH1, DERL1, DKK1, DMAC2L, DUSP5, EEF1A2, EIF3M, ENPP1, EPHA4, F13A1, F2RL1, FCER1A, FCHO1, FGB, FGFBP1, FGG, FGL2, FHL1, FKBP11, FN1,
FRZB, FUCA1, FXYD5, G0S2, GADD45A, GALE, GALNT12, GBP2, GCA, GNAI1, GNG11, GPI, GPR88, GPX2, GULP1, HCFC1R1, HLA-DRA, HLA-DRB1, HNMT, HP, HPGDS, HPRT1, IER3, IFI27, IGFBP1,
IGFBP6, IL10RA, IL18, IL1R2, IL1RN, INAVA, INPP4B, INSIG1, ITGA3, ITM2A, JUNB, KLF10, KLF5, KRT19, KRT6A, KYNU, LRP8, LSP1, LSR, LTF, LXN, MAF, MAFF, MAL, MCTP1,
MCUB, MET, MKNK1, MLLT3, MMP1, MMP12, MN1, MOCOS, MSRB1, MUC5B, MYOC, MYOF, MYOT, NAP1L2, NECTIN3, NFKBIE, NMU, NOX4, NPAS2, NPY1R, NRCAM, NRGN, PCSK5, PDLIM4, PERP,
PFDN4, PFKP, PHLDA2, PITX1, PKIA, PKP1, PLAAT3, PLCB1, PLOD2, PLPP2, PMEPA1, POLR2I, POSTN, PPBP, PPIC, PPL, PSAP, PTK6, PTPRD, PUDP, PYCARD, RAB21, RAB31, RAP2B, RBM34,
RBM47, RBP4, REC8, RHOF, RPA3, S100A12, S100A8, S100P, SALL1, SAMSN1, SERPINB2, SERPINB5, SFN, SKAP2, SLC1A1, SLC25A46, SLC38A1, SLC39A8, SLC7A11, SLC7A7, SLCO4A1, SLN, SNCA, SPA17, SPINK1,
SPINK2, SPINT2, SPRR1B, SQLE, ST3GAL5, STAB1, STXBP2, SYNGR2, TALDO1, TBC1D31, TBL1X, TDO2, TFPI, TFPI2, TGFA, TGFBI, TGM2, THSD7A, TIPARP, TKT, TLN1, TLR4, TMEM165, TMPRSS11E, TNFAIP6,
TNFAIP8, TNFRSF11B, TNFSF10, TNNT1, TPD52L1, TREM1, TRIB3, TRIM29, TTN, TUBA4A, TXN, TXNDC9, UFM1, UGDH, UPP1, VPS28, VSIG4, WTAP, ZC3H12A, ZFP36L1, ZNF277

Gene list: Clorgiline
